Set: AD-43-WX13_10uM
Species: Homo sapiens
Database: Harmonizome dataset NIBR DRUG-seq U2OS MoA Box Gene Expression Profiles
Description: Dose=10uM, (2e,3ar,14as)-9-Bromo-2-Imino-1,2,3,5,6,14a-Hexahydro-4h,8h-Imidazo[4',5':5,6]pyrrolo[1',2':4,5]pyrazino[1,2-A]indol-8-One, Proteasome beta-5 subunit inhibitor targeting PSMB5 (Novartis, 134952431)
Link: https://pubchem.ncbi.nlm.nih.gov/compound/134952431
Set type: drug perturbation
Association: gene-drug perturbation associations by differential expression of gene following drug perturbation
Measurement: gene expression by RNA-seq

Increased expression (6):
RPS21, NNMT, RTP4, KISS1, MT2A, ATP6V0B

Decreased expression (1):
- ADGRG1 (adhesion G protein-coupled receptor G1)
